Organism: Homo sapiens
Source: Enrichr library LINCS L1000 Ligand Perturbations
Set type: genes differentially expressed after treatment with a ligand
Resource: https://clue.io/

Up-regulated or higher (149):
- ME2 (malic enzyme 2)
- LASP1 (LIM and SH3 protein 1)
- AGT (angiotensinogen)
- KLF4 (KLF transcription factor 4)
- LIF (LIF interleukin 6 family cytokine)
- NXT1 (nuclear transport factor 2 like export factor 1)
- SRSF6 (serine and arginine rich splicing factor 6)
- ARC (activity regulated cytoskeleton associated protein)
- EMP1 (epithelial membrane protein 1)
- HSPA2 (heat shock protein family A (Hsp70) member 2)
- EREG (epiregulin)
- GPX3 (glutathione peroxidase 3)
- PHLDA1 (pleckstrin homology like domain family A member 1)
- IGFBP5 (insulin like growth factor binding protein 5)
- FOSL1 (FOS like 1, AP-1 transcription factor subunit)
- G0S2 (G0/G1 switch 2)
- EGR2 (early growth response 2)
- DLC1 (DLC1 Rho GTPase activating protein)
- IL2RG (interleukin 2 receptor subunit gamma)
- WEE1 (WEE1 G2 checkpoint kinase)
- ZFP36 (ZFP36 zinc finger CCCH-type)
- ITGB5 (integrin subunit beta 5)
- EDN3 (endothelin 3)
- FOSB (FosB proto-oncogene, AP-1 transcription factor subunit)
- CST7 (cystatin F)
- PER1 (period circadian regulator 1)
- GEM (GTP binding protein overexpressed in skeletal muscle)
- CFI (complement factor I)
- ANXA3 (annexin A3)
- STK17A (serine/threonine kinase 17a)
- PRSS3 (serine protease 3)
- BLM (BLM RecQ like helicase)
- CCND1 (cyclin D1)
- APOLD1 (apolipoprotein L domain containing 1)
- CCND2 (cyclin D2)
- CCNL1 (cyclin L1)
- DNAJB1 (DnaJ heat shock protein family (Hsp40) member B1)
- SORBS1 (sorbin and SH3 domain containing 1)
- RGS4 (regulator of G protein signaling 4)
- IRS2 (insulin receptor substrate 2)
- PLIN2 (perilipin 2)
- TNFRSF12A (TNF receptor superfamily member 12A)
- BHLHE40 (basic helix-loop-helix family member e40)
- CHMP6 (charged multivesicular body protein 6)
- LDHB (lactate dehydrogenase B)
- NR4A1 (nuclear receptor subfamily 4 group A member 1)
- TCIM (transcriptional and immune response regulator)
- DUSP5 (dual specificity phosphatase 5)
- NR4A2 (nuclear receptor subfamily 4 group A member 2)
- ANXA1 (annexin A1)
- MCL1 (MCL1 apoptosis regulator, BCL2 family member)
- TFAP2B (transcription factor AP-2 beta)
- TFPI2 (tissue factor pathway inhibitor 2)
- DUSP6 (dual specificity phosphatase 6)
- INPP4B (inositol polyphosphate-4-phosphatase type II B)
- CXCL8 (C-X-C motif chemokine ligand 8)
- MALL (mal, T cell differentiation protein like)
- TUBA4A (tubulin alpha 4a)
- KLF6 (KLF transcription factor 6)
- CKS2 (CDC28 protein kinase regulatory subunit 2)
- CYTL1 (cytokine like 1)
- LTF (lactotransferrin)
- CD44 (CD44 molecule (IN blood group))
- FZD7 (frizzled class receptor 7)
- EGR1 (early growth response 1)
- S100B (S100 calcium binding protein B)
- LDLR (low density lipoprotein receptor)
- MYC (MYC proto-oncogene, bHLH transcription factor)
- NR4A3 (nuclear receptor subfamily 4 group A member 3)
- DKK1 (dickkopf Wnt signaling pathway inhibitor 1)
- PMEPA1 (prostate transmembrane protein, androgen induced 1)
- DUSP4 (dual specificity phosphatase 4)
- EGR3 (early growth response 3)
- IER2 (immediate early response 2)
- EZR (ezrin)
- EMP3 (epithelial membrane protein 3 (MAM blood group))
- MAOB (monoamine oxidase B)
- NOLC1 (nucleolar and coiled-body phosphoprotein 1)
- PDE4B (phosphodiesterase 4B)
- ANXA2 (annexin A2)
- AKAP12 (A-kinase anchoring protein 12)
- SRSF3 (serine and arginine rich splicing factor 3)
- IER3 (immediate early response 3)
- CYBA (cytochrome b-245 alpha chain)
- SUV39H1 (SUV39H1 histone lysine methyltransferase)
- PMAIP1 (phorbol-12-myristate-13-acetate-induced protein 1)
- ALDH1A3 (aldehyde dehydrogenase 1 family member A3)
- HES1 (hes family bHLH transcription factor 1)
- PHLDA2 (pleckstrin homology like domain family A member 2)
- TNFRSF21 (TNF receptor superfamily member 21)
- KLF10 (KLF transcription factor 10)
- SFRP1 (secreted frizzled related protein 1)
- PI3 (peptidase inhibitor 3)
- MT1M (metallothionein 1M)
- FNDC3B (fibronectin type III domain containing 3B)
- EIF4A1 (eukaryotic translation initiation factor 4A1)
- CBFB (core-binding factor subunit beta)
- SELENOT (selenoprotein T)
- GLIPR1 (GLI pathogenesis related 1)
- CDH2 (cadherin 2)
- EIF5A (eukaryotic translation initiation factor 5A)
- HOPX (HOP homeobox)
- TSPAN7 (tetraspanin 7)
- EIF5 (eukaryotic translation initiation factor 5)
- PDE8B (phosphodiesterase 8B)
- IL6ST (interleukin 6 cytokine family signal transducer)
- F3 (coagulation factor III, tissue factor)
- DDX3X (DEAD-box helicase 3 X-linked)
- NPY (neuropeptide Y)
- NEDD9 (neural precursor cell expressed, developmentally down-regulated 9)
- FOS (Fos proto-oncogene, AP-1 transcription factor subunit)
- PSMB3 (proteasome 20S subunit beta 3)
- JUNB (JunB proto-oncogene, AP-1 transcription factor subunit)
- PCOLCE2 (procollagen C-endopeptidase enhancer 2)
- SPRY2 (sprouty RTK signaling antagonist 2)
- KCNJ16 (potassium inwardly rectifying channel subfamily J member 16)
- DUSP2 (dual specificity phosphatase 2)
- JMJD6 (jumonji domain containing 6, arginine demethylase and lysine hydroxylase)
- AMD1 (adenosylmethionine decarboxylase 1)
- SMC1A (structural maintenance of chromosomes 1A)
- CD320 (CD320 molecule)
- FABP5 (fatty acid binding protein 5)
- PIP4K2B (phosphatidylinositol-5-phosphate 4-kinase type 2 beta)
- PPBP (pro-platelet basic protein)
- CCN1 (cellular communication network factor 1)
- CHST11 (carbohydrate sulfotransferase 11)
- EGR4 (early growth response 4)
- ABCA8 (ATP binding cassette subfamily A member 8)
- F2R (coagulation factor II thrombin receptor)
- CD58 (CD58 molecule)
- GFOD1 (Gfo/Idh/MocA-like oxidoreductase domain containing 1)
- MAFF (MAF bZIP transcription factor F)
- ATF3 (activating transcription factor 3)
- ACTB (actin beta)
- AREG (amphiregulin)
- TUBB6 (tubulin beta 6 class V)
- SPOCK1 (SPARC (osteonectin), cwcv and kazal like domains proteoglycan 1)
- SRSF7 (serine and arginine rich splicing factor 7)
- HSPA8 (heat shock protein family A (Hsp70) member 8)
- FABP7 (fatty acid binding protein 7)
- HSP90AA1 (heat shock protein 90 alpha family class A member 1)
- NUP98 (nucleoporin 98 and 96 precursor)
- H4C3 (H4 clustered histone 3)
- ST3GAL5 (ST3 beta-galactoside alpha-2,3-sialyltransferase 5)
- CORO1C (coronin 1C)
- TIMP4 (TIMP metallopeptidase inhibitor 4)
- TSC22D2 (TSC22 domain family member 2)
- SLC37A4 (solute carrier family 37 member 4)
- HBEGF (heparin binding EGF like growth factor)

Down-regulated or lower (167):
PLXNB2 MVP PFN2 EPRS1 SUPV3L1 CANT1 SNX7 ATP11B SERINC3 FZD6 CDC42EP3 MUC5B C1QA FBN2 MEF2A ASAH1 CSF1R VCAM1 ISYNA1 SLC7A11 FUT1 SERPINF1 PTGS1 CEMIP BLVRB
BLNK PTPRC SHB PLA2G4A EGFL6 SLC38A1 GNA15 HPGD DNAJC12 BCAS1 ERBB4 SELENOP RYBP OPTN AHNAK2 STOM FXYD3 TRAK2 SESN1 MN1 CD163 CA1 PVALB PAFAH1B1 FGFR2
PPP1R3C PDHX CSTA F13A1 FRY TENT4A DES MYO6 FEZ1 TBC1D9 S100A9 H2BC12 CHAC1 COL2A1 ACKR3 ASAP2 LYZ TCTA ANXA9 ZNF292 TPSB2 VCAN SLC6A8 CDH1 LY96
SELENBP1 KDM5D TOX3 LAPTM5 H2AC6 PGAP1 MB TEX10 PRR15L PLPP2 PCP4 CXCL13 PRUNE2 DDX3Y ARHGEF4 PRKCD KCTD12 ARNT2 ITGB2 EFNA1 COL11A1 DSP PROM1 CA12 DDX17
PRKACB MMP10 ERBB3 DNAJB6 FADS2 TFAP2A PRKCI CA2 CAMK2N1 SLC16A3 TPSAB1 NCOA2 TPBG TES KCNJ2 SH3BGRL USP9Y SLC39A6 NRIP1 BCAM ANXA4 CD93 SFTPB HLX EXT1
CFB S100A8 METRN NUPR1 NXN MAN1A1 WFDC2 S100A14 TFAP2C MINDY1 SLC25A4 TRIM29 CD14 ADAMDEC1 CD74 EIF1AY EVL SCNN1A LTBP1 NPDC1 COL4A5 C1QB HMG20B CXCL10 SPON2
LDOC1 TNNT1 TMEM47 GAS6 ATP2A3 FLNB DDIT4 FN1 AHNAK NAT1 TRIM36 GRB7 CEP57 CPB1 NFKBIB FGFR3 SCGB2A1

Gene set: KGF-MCF7
